Organism: Homo sapiens
Source: CM4AI KOLF21J CRISPRi Gene Perturbation Atlas, Harmonizome

Up-regulated genes (214):
ACKR2, ACRBP, ADGRA1, ADTRP, AJM1, AK8, AKAIN1, ALDOB, AMER3, ANXA1, ARSI, ASB4, ATOH7, ATP2B3, AZGP1, C10orf105, C11orf16, C1QL4, C3orf22, CA6, CALHM5, CALML6, CALR3, CALY, CATIP,
CCDC87, CCT5, CD177, CEP295, CEP55, CFAP206, CHADL, CIMAP1D, CLK3, CNIH4, CNR2, COL7A1, COX6B1, CPB2, CPO, CRX, CTHRC1, CTSW, CXCR6, CYP4B1, DENND4B, DLX3, DNAJA1, DND1, DNMT3L,
DQX1, DRD2, ELOA2, EXT1, F5, FAIM2, FAM81B, FCGR2A, FCRLB, FMO3, FNDC1, FOLH1, FOSB, FOXD2, GATA3, GBA3, GDF9, GJD2, GLT6D1, GPBAR1, GPM6A, GPR151, GPR50, GPX4, GRIA3,
GRIN1, GZMM, HARS1, HBZ, HCLS1, HES4, HHAT, HHIPL2, HIKESHI, HINT1, IGFBP2, IGSF10, IL9R, ISL2, ITPA, IZUMO4, JMJD6, KLHL32, KRT80, LANCL3, LDLRAD2, LGALS12, LGALS7B, LGSN, LHX3,
LHX6, LILRB3, LRRC32, LTB, LTB4R2, LTBP2, MAGEF1, MED22, MICOS13, MOG, MRC1, MRM3, MS4A4A, MSRB1, MUSK, MYH13, MYH7B, NDUFAF2, NKD2, NOB1, NQO2, OLAH, OR9A4, P2RY2, PARD6A,
PDCD1LG2, PIK3C2B, PKP1, PLEKHB2, PLG, PNPLA3, PPP1R14D, PRDM12, PRDM7, PRH2, PRSS33, PRTN3, PTPRH, R3HDML, RALGDS, RASAL3, RASD1, RAX, RFPL2, RGL4, RGS8, RHCG, RHOG, RNASE6, RNF121,
ROPN1B, RP1, SAMD5, SAYSD1, SBNO2, SCRT2, SERPINA10, SFTPD, SLC17A8, SLC18B1, SLC22A24, SLC25A2, SLC26A1, SLC30A2, SLC38A2, SLC52A1, SLF2, SMIM29, SMIM41, SMIM8, SMLR1, SOFU1, SP140, SPDYE6, SPRR2E,
SUPT20HL1, SYTL3, TEKT2, TEKT5, TEX12, THBD, THSD1, TLDC2, TM4SF1, TMEM132E, TMEM221, TMEM271, TNR, TOPAZ1, TPPP3, TSKS, TTC22, TUBA3D, TUBB1, TWIST1, TXN, TXNDC2, UCN, ULBP3, VN1R5,
WDFY4, WFDC11, WFDC6, WNT7B, ZCCHC17, ZFP92, ZMYND10, ZNF219, ZNF32, ZNF436, ZNF441, ZNF446, ZNF500, ZNF513

Silenced gene: TRIM54
